# AURKA.AURKB.AURKC LJP001 HS578T 24H:BRD-K36740062-001-02-5:10

Organism: Homo sapiens
Source: KEA3, L1000FWD kinase drug targets library
Content: genes that change under drugs that target the kinase (L1000)

Genes (470):
ABLIM1, GRN, CCL2, BMP2, CARD10, CCL20, PTPRO, PTTG1, PHGDH, H1-2, EFEMP1, OPTN, ENPP2, SERPINB9, PLAU, GSPT2, HLA-F, MRPL3, SELENBP1, KRT16, GCNT3, TCTN1, TM7SF2, SEMA4C, GREM1,
AKR1C1, MARS1, NEU1, DPYSL3, SDC4, ALOX15B, ENC1, EIF5A, MSRB1, CKS2, SQLE, LUM, LPXN, IER5, MAFF, INHBA, DKK3, ADAM19, PMM2, AKR1C2, SERPING1, CDK1, TPPP3, COL5A2, MNDA,
ASMTL, CLTB, CENPA, RBPMS, SERPINE2, CKLF, AXL, HMMR, CLGN, IFIT3, CNN3, SNN, IGL, CLEC3B, XIST, VDAC1, G0S2, SOX9, CXCL12, CTSG, KCNN4, CILP, SCD, NSDHL, FHL1,
SORL1, ALOX5, IFI30, MMP3, OAS1, MKI67, RPIA, CASD1, CELF2, CXCL13, DEGS1, CDH2, H2AC6, ASXL2, CAT, AMIGO2, SUV39H1, RAB11FIP1, DDIT4, FGFR2, MTUS1, VGLL4, S100A7, TBC1D9, PKN2,
DNAJB6, PI3, HMGB2, PTHLH, HLA-C, CXCL14, HLA-B, SLC5A6, SPOCK1, CTH, NEDD9, CRYBG1, JUN, TRIB3, WDR7, SH3YL1, CEACAM1, SLC4A4, ESRP1, DUSP6, ZBED2, TFF2, DOCK4, OLFM4, SERPINE1,
S100A2, PDGFD, KRT14, ITM2A, CDC42, EMX2, TGFBR2, IRF4, AK2, CD58, HOPX, COL5A1, ACOT9, MTSS1, EGR3, LPP, HADHA, FABP7, PCCA, PTPN13, EFHD2, MCUR1, RSL1D1, MOCOS, COL4A5,
BAX, ASPN, ADGRL2, GADD45B, SKAP2, BBX, BUD23, EMP2, CALD1, PSPH, ANXA10, TOB1, AGT, SMS, ARGLU1, TNFSF4, RPA3, LAMC2, AQP3, SLC16A2, H2AX, CREG1, TSC22D3, S100A8, TGFB2,
SMAD3, MYH11, HLA-DPA1, SLC7A11, THBS4, TLCD3A, CCN2, MGLL, TMEM164, KHDRBS3, IL1RN, CD200, LRIG1, MTMR11, RFC2, DAP, DNAJC15, PHLDA1, IL17RB, TENT5A, SMURF2, CTSB, HPRT1, TPM1, CMAHP,
PGD, FGFBP1, ABCA3, PRKCA, MAP2K6, PCDH9, SPRR1B, PPID, SORBS1, CDKN1B, ZNF331, MFNG, KIF2C, NCK1, TSPAN7, PCK2, DDIT3, UBE2S, LAPTM4B, IGF1R, HBB, TRDV3, SNX2, ABCC3, BTG1,
IGFBP3, GLIPR1, CCN1, RMND1, CP, SEPTIN10, LIF, STK17A, APOBEC3B, KLF6, CEMIP, CLC, MID1IP1, DPH2, CD24, RCBTB2, PNMA2, AKAP12, COL10A1, CTSH, CTDSP2, SPA17, G6PD, CDKN3, CDH19,
NPM1, AK1, PPL, ZBTB20, TM4SF1, PTGER4, KLHL9, EGFR, TBL1X, CYP4B1, CCNA2, BHLHE41, NPY1R, DEFA4, H2AC25, H2BC5, IGHM, IGFBP5, HMGB3, DNAJC1, RUBCNL, NUDT11, DLGAP5, H2BC12, FTH1,
SPON1, PROSER1, CCR7, PIH1D1, ELANE, DEFB1, CLU, CHI3L1, MET, PRSS23, EPHX1, MLLT11, HMOX1, KRT6A, RPS4Y1, ADGRG6, MAP7, XPNPEP1, LOX, IFRD2, FERMT1, SLC25A46, MAN2B1, SLC16A1, CIAPIN1,
ZDHHC6, PIR, SULT1C2, HLA-E, COPA, ATG3, SERPINB5, CHAC1, ISCU, PLOD2, CSGALNACT1, SFN, FKBP1A, DHCR7, CREB1, MAPKAPK2, EDN1, MYBL1, ENOPH1, ITPR1, NBL1, HSP90B1, PIK3C2B, JCHAIN, SLC26A2,
CLIC5, SOX11, HBD, FCMR, PHLDA2, PDLIM3, GPX3, SULF1, S100A9, CCL4, HMGA2, OSBPL10, MKNK2, TXNIP, PTGDS, KRT6B, SOX4, POSTN, PRKCH, PLK1, HACD3, SPARC, RAD21, RGS4, ALDH1A3,
PSAT1, RFNG, TECR, HLF, EFNB2, PFKP, TIMM22, PMEPA1, GSE1, PDE9A, NIBAN1, FOSB, CANT1, BUB1, HLA-G, MID1, PCSK1N, KRT15, BLNK, H2AZ2, CD9, PACSIN3, ISYNA1, MS4A3, KIF20A,
ATP5PD, NAV2, TCF7L2, EMP1, MLF1, CAV1, WWTR1, KLK10, CCDC85B, SELENOP, PIK3R3, AZU1, PTP4A3, HAT1, VNN1, GBP1, AMD1, NAP1L1, MX1, C1QTNF3, BICD1, WFDC2, WASHC4, CRK, MFAP5,
FXYD3, CETN2, MBNL2, H2BC12L, GATM, TRAPPC2L, CD52, KIAA0753, CDC20, KDM3A, PLXNA1, TOX, BEX3, PFN2, CD300A, GATA3, SUB1, ME3, COL11A1, TSPAN3, GRB7, ACOT13, SPRR3, TRIM24, S100P,
DHRS7, MICAL2, IQGAP2, NUSAP1, CLEC2B, KAT2B, SPRR1A, FYN, TRIB1, RNF128, PDZD8, CEACAM7, MPPED2, IRX5, MUC5B, DCBLD2, RPS6KC1, MARCHF6, LPAR6, RET, SAMD4A, TNNT1, KANK1, AKT3, PALLD,
SSR4, ZCCHC24, CHI3L2, TPX2, ATP6AP1, UBE2C, ERP29, EEF1A2, SLC2A3, MAF, ELP1, IGFBP7, TDO2, ARHGDIB, CHEK1, ANXA1, IFIT1, CDS1, LBR, KCTD12
